# GSE199899 4 V 2 DIETHYLNITROSAMINE MOUSE

Organism: Mus musculus
Source: Enrichr library RummaGEO DrugPerturbations 2025
Set type: genes differentially expressed after treatment with a drug or compound
Resource: https://rummageo.com/

Up-regulated or higher (1030):
Abcc2, Abcc3, Abcc4, Abcd2, Abcg1, Abcg5, Abcg8, Abhd12, Abhd16a, Abhd4, Abr, Ace, Ackr1, Acot13, Acsm5, Actn1, Actr3, Adam11, Adam12, Adamts5, Adamts6, Adamts7, Adap1, Adcy6, Adcy7,
Adgrg3, Adgrl1, Adgrv1, ADH1C, Adora1, Adrb2, Aga, Agbl3, Agl, Aida, Aim2, Akap7, Akna, Aldh1b1, Alkbh3, Amdhd2, Anapc5, Angpt1, Angptl3, Ank3, Ankrd27, Ankrd40, Ankrd42, Ankrd50, Anks6,
Anxa11, Anxa3, Anxa4, Anxa5, Anxa6, Ap1s1, Ap5m1, Apbb1ip, Apbb2, Apela, Aph1a, Aplp2, Apoe, Apold1, App, Appl2, Arb2a, Arhgap11a, Arhgap15, Arhgap18, Arhgap10, Arhgap25, Arhgap45, Arhgap9, Arhgef16,
Arl4c, Armc8, Armcx6, Arsb, Arsk, Art3, Asah1, Asah2, Asb18, Ash2l, Asrgl1, Atg7, Atl3, Atm, Atp1a3, Atp2b4, Atp5if1, Atp5mf, Atp7b, Atp8a1, Atxn10, AW554918, Axl, B4galt4, Bank1,
Basp1, Bcap29, Bcas3, Bche, Bcl2l11, Bclaf1, Bend4, Bex2, Bloc1s1, Bmp4, Bmp5, Brca2, Brd9, Brip1, Btbd3, Btbd8, Ca13, Ca2, Ca8, Cabcoco1, Cacna1b, Cacna2d1, Cacng7, Cadm1, Cadm3,
Calcrl, Camk1, Capg, Capn1, Capns1, Casp7, Cass4, Cavin2, Cbr1, Cbr4, Cbx6, Cc2d2a, Ccdc122, Ccdc17, Ccdc171, Ccdc3, Ccdc30, Ccdc34, Ccdc50, Ccdc68, Ccdc80, Ccdc82, Ccdc88a, Ccl22, Ccn2,
Ccne2, Ccr2, Cd1d1, Cd22, Cd226, Cd300lg, Cd37, Cd47, Cd68, Cd72, Cd74, Cd82, Cd84, Cd99l2, Cdc14a, Cdc42bpg, Cdh5, Cdin1, Cdk10, Cdk5rap2, Cebpe, Cebpzos, Cenpb, Cenpp, Cep112,
Cep128, Cep192, Cep250, Cep70, Cetn3, Cfap126, Cfap36, Chmp6, Chst14, Ciita, Cimip3, Cirbp, Cited2, Ckb, Clasp2, Clec14a, Clec5a, Clec7a, Clic1, Cln6, Cmc1, Cmtm3, Cnot12, Cntln, Coa8,
Col14a1, Col16a1, Col1a1, Col1a2, Col3a1, Col4a5, Col5a1, Col8a1, Colec11, Colec12, Commd10, Copg2, Copz2, Coro1a, Coro1b, Coro2a, Coro7, Cotl1, Cpeb3, Cplx2, Cpped1, Cpxm1, Cradd, Crim1, Crip1,
Crtap, Cryl1, Csgalnact1, Csnk1e, Csnk1g3, Csrp1, Cstb, Ctc1, Ctnna1, Ctnnbip1, Ctsa, Ctsb, Ctsd, Ctso, Cuedc2, Cul7, Cul9, Cx3cr1, Cyfip1, Cyfip2, Cyp19a1, Cyp7a1, Cyth4, Daam1, Dab2ip,
Dag1, Dbn1, Dck, Dclk3, Ddah2, Ddit4l, Ddx46, Ddx59, Dennd1a, Dennd2d, Dglucy, Dhdh, Dhfr, Dhps, Dhrs7, Dhtkd1, Dhx58, Diaph2, Dip2a, Dmac2l, Dnah2, Dnajc19, Dnajc8, Dnase1l1, Dock10,
Dock2, Dock4, Dock7, Dock8, Dock9, Dpy30, Dpys, Dpysl2, Drc8, Dsg2, Dsn1, Dspp, Dtnbp1, Dut, Dync2li1, Ebag9, Echdc3, Eda, Efna5, Ehmt2, Eid1, Eif4e3, Elf1, Elf4, Ell3,
Elmo1, Elp4, Emcn, Eml2, Eng, Enox2, Enpp2, Enpp5, Entpd2, Entpd5, Epb41l2, Epha7, Epm2a, Epn2, Ercc3, Erg, Erlec1, Ermp1, Esyt1, Ets1, Exoc2, Exoc4, Exoc6, Exoc7, Extl2,
F8, Fam117a, Fam13a, Fam171a1, Fam43a, Fam78a, Fam89b, Fat4, Fbln2, Fbln5, Fbn1, Fbxl7, Fbxo3, Fbxo36, Fcmr, Fer, Fermt3, Fgf23, Fgl2, Fig4, Fign, Filip1, Filip1l, Fkbp10, Fkbp9,
Fktn, Fli1, Flii, Flna, Flot2, Flrt2, Flvcr2, Fmnl3, Fmo1, Fmo4, Fnip2, Frmd4a, Fsbp, Fstl1, Fth1, Fuca2, Fundc2, Fut8, Fyco1, Fyn, Fzd4, Gal3st1, Galk1, Galk2, Gas2l3,
Gask1b, Gatm, Gclm, Gdf3, Ggh, Gins2, Gipc1, Glb1, Gls, Gltp, Gmcl1, Gmfg, Gmnn, Gnai2, Gnb1l, Gng10, Gng2, Gnpda2, Gnptab, Golga7b, Got1l1, Gpc6, Gpr137b, Gprasp3, Gpsm3,
Gramd1b, Grap2, Gsap, Gucy1a1, Gucy1b1, Gyg1, Gypc, Hat1, Haus4, Hcls1, Hdac11, Hdac3, Hdac7, Hdac9, Hdgfl3, Heph, Herc3, Hexa, Hexb, Hexd, Hfe, Hhex, Hk1, Hk2, HLA-DMA,
HLA-DQA1, Hlcs, Hmcn1, Hmgb3, Hmgn2, Hnmt, Hnrnpd, Hoga1, Hpgd, Hpgds, Hs1bp3, Hsbp1, Hsd17b6, Hspa12a, Hvcn1, Icosl, Idh2, Ids, Ifih1, Ift27, Ift43, Ift52, Igfbp3, Il10ra, Il1a,
Il5ra, Inmt, Inpp5d, Intu, Iqgap1, Iqsec1, Isg15, Itga8, Itga9, Itgax, Itgb5, Itm2b, Itpripl2, Jag1, Jak2, Jcad, Kank2, Kcnh7, Elk3, Kcnip3, Kctd10, Kctd12, KIAA0825, KIAA1755, Kif16b,
Mpp1, Kif21b, Kifap3, Klf10, Klf7, Klhl26, Klhl4, Klhl5, Klrk1, Krcc1, Kremen1, Krt5, Ktn1, Lama1, Lamc1, Lamtor2, Laptm5, Large1, Ldlrad4, Lgals1, Lgals3, Lgals3bp, Lhfpl1, Lhx2, Lig1,
Limch1, Limd2, Lims1, Lix1l, Lmo2, Loxl3, Lpar1, Lpcat2, Lpcat3, Lpl, Lpxn, Lrch1, Lrrc18, Lrrc39, Lrrc40, Lrrc4c, Lrrcc1, Lrrk1, Lsp1, Ly9, Lynx1, Maged2, Malt1, Maml2, Man1c1,
Man2b1, Map2k6, Map3k4, Map4, Map4k1, Mapk3, Mapk9, Marchf7, Marcks, Marveld1, Mastl, Mat2b, Mblac2, Mbnl1, Mbnl3, Mbtd1, Mcc, Mcoln2, Mcph1, Med16, Med30, Mef2a, Mef2c, Mep1a, Mettl15,
Mfn2, Mfsd1, Mical1, Micu2, Mid2, Mipol1, Mmp12, Mnat1, Morc4, Mospd1, Mov10, Mpped1, Mr1, Mrgpre, Mrps9, Msh2, Msn, Msto1, Mta3, Mtbp, Psap, Mterf2, Mthfd2l, Mvb12b, Myb,
Mycbp2, Myh7b, Mylk, Nmi, Myo1d, Myo1g, Myo5a, Myo9a, Mzt1, Naaladl2, Naga, Nagk, Naglu, Nampt, Nav1, Nbdy, Ncald, Ncam2, Ncapg2, Ncstn, Nedd4, Neurl3, Nfe2l2, Nfib, Ngef,
Niban1, Niban2, Nin, Nkd1, Nln, Nme7, Nmnat3, Nol3, Nphp1, Npl, Nptx1, Nqo1, Nr3c2, Nsmce2, Nt5c2, Nt5dc1, Ntpcr, Ntrk2, Nucleolin, Nudcd3, Nudt2, Nxt2, Nynrin, Oaz2, Ocrl,
Odf2l, Olfm3, Olfml1, Ophn1, Or52r1, Osbpl3, Osbpl5, Otulinl, P3h3, Pacrg, Pacs1, Pacsin2, Pak3, Parl, Parp1, Parp12, Parp8, Parvb, Parvg, Patz1, Pax5, Pbx1, Pcdh17, Pck2, Pcyox1,
Pcyt1b, Pde3a, Pde3b, Pde4b, Pde4d, Pdgfb, Pea15a, Peli1, Per3, Pfkfb4, Pfkl, Pgap2, Pgm1, Phactr2, Phka2, Phlda3, Phldb1, Phldb2, Pi16, Piezo1, Pigp, Pik3r1, Pip4k2a, Pip5k1c, Pkhd1,
Pkn1, Pla2g15, Pla2g2e, Plagl1, Plcb2, Plcg1, Pld3, Pld4, Plekhm3, Plekho1, Plekho2, Plgrkt, Pls3, Plvap, Plxnd1, Pnpla1, Polr3gl, Popdc1, Postn, Pparg, Ppic, Ppp1r7, Ppp1r9b, Ppp3ca, Ppp3cb,
Ppt1, Prex1, Prex2, Mbp, Prim2, Prkacb, Prkcq, Prkg1, Prkg2, Prkra, Prnp, Prps2, Prrg1, Prrx1, Prss23, Psd3, Psd4, Psmb9, Ptafr, Tep1, Pth1r, Ptp4a3, Ptpdc1, Ptpra, Ptprb,
Ptpro, Ptprs, Pts, Pxdn, Pygo1, Qki, R3hcc1, Rab11fip2, Rab11fip5, Rab15, Rab31, Rab3d, Rab3il1, Rab7b, Rab8b, Rabgap1l, Rad50, Rap1gap, Rarb, Rasa3, Rasgrp3, Rb1, Rbbp9, Rbm3, Rbms3,
Rcn1, Rcan2, Rcn2, Rcn3, Rdx, Rec8, Rell1, Renbp, Resf1, Rflnb, Rftn1, Rgl1, Rgma, Rigi, Ripk3, Rnaseh2b, Rnf138, Rnf149, Rnf152, Robo1, Rock2, Rorc, Rpa3, Rps6ka4, Rps6ka5,
Rrm2b, Rsrc1, Rsu1, Rtn4, Rwdd3, Rxrg, Samd4, Samd5, Samd9l, Sash3, Sass6, Sbf2, Scaper, Cd36, Sclt1, Scn3b, Sdc3, Selenoh, Selplg, Sema3a, Sema4d, Septin14, Septin4, Septin6, Septin8,
Serpina6, Serpinb10, Sestd1, Sgpp1, Sgsh, Sgsm2, Sh2d4a, Sh3bgrl2, Sh3bgrl3, Sh3bp5, Sh3pxd2b, Sh3rf1, Shank2, Shisa5, Shprh, Shroom4, Siae, Siral2, Sirpa, Siva1, Slamf8, Slamf9, Slc16a12, Slc16a7, Slc18a1,
Slc25a37, Slc2a13, Slc2a9, Slc35b2, Slc37a2, Slc38a11, Slc40a1, Slc43a2, Slc44a1, Slc44a2, Slc45a4, Slc46a3, Slc48a1, Slc50a1, Slc6a6, Slc7a8, Slc9a9, Slk, Smc6, Smim19, Smim8, Smpdl3a, Smyd3, Snapin, Snn,
Snx12, Snx2, Snx20, Snx4, Snx9, Soat1, Sod3, Sorl1, Sox4, Sparc, Spi1, Spry1, Sqor, Srbd1, Src, Srd5a3, Add1, Srgap2, Srpk2, Ssbp3, St6galnac4, St8sia4, Stau2, Steap3, Stim2,
Stk10, Stk39, Stmp1, Stoml1, Stox2, Stxbp2, Suclg2, Sulf2, Svil, Swap70, Syne1, Sypl1, Syt1, Sytl2, Taf1b, Taf9b, Tafa2, Tagap, Tamm41, Tapbp, Tars3, Tax1bp3, Tbc1d1, Tbc1d19, Tbc1d32,
Tbc1d5, Tbc1d9, Tcaf2, Tcf7l2, Tcn2, Tcp11l1, Tdp2, Tenm3, Tent2, Tert, Tfpi, Tgfb1, Tgfbi, Tgfbr2, Them6, Thrap3, Tifab, Tinag, Tln1, Tln2, Tm4sf1, Tm6sf1, Tmc6, Tmcc3, Tmem106a,
Tmem106c, Tmem123, Tmem150a, Tmem164, Tmem185a, Tmem220, Tmem229b, Tmem35a, Tmem47, Tmem63b, Tmem86a, Tmem9, Tmem98, Tmsb4x, Tmtc4, Tnfaip8l3, Tnfrsf11a, Tnfrsf19, Tnfrsf9, Tnfsf10, Tns3, Tom1l2, Lcp1, TP63, Tppp,
Trem2, Trerf1, Trim26, Trim44, Trpm7, Trpv2, Trrap, Tsnax, Tspan17, Tspan3, Tspan7, Ttc28, Ttc3, Ttc5, Ttc8, Ttyh3, Tubgcp2, Tut4, Twf2, Txndc16, Txnrd3, Uaca, Uap1l1, Ubash3b, Ube2e2,
Ube2q1, Ubr3, Ucp2, Uevld, Umad1, Unc5b, Unc93b1, Uprt, Usp18, Usp20, Usp28, Usp50, Vdac2, Vmac, Vps25, Vps26a, Vrk2, Vti1a, Vwf, Washc5, Wdfy4, Wdr35, Wdr6, Wee1, Wipf1,
Wls, Wrn, Wwc2, Wwp1, Wwp2, Wwtr1, Xrn1, Xrn2, Xylt1, Zbtb47, Zc3h7b, Zdhhc20, Zeb2, Zfand1, Zfand5, Zfp277, Zfp366, Zfp423, Zfp462, Zfp512b, Zfp608, Zfp618, Zfp704, Zfyve21, Zmym3,
Zmym4, Znfx1, Znhit6, Zranb3, Zyx

Down-regulated or lower (1405):
Calb1, Ssr3, H2aj, Bcat2, H6pd, Ccdc6, Mcfd2, Btd, Slc35c1, Arfip2, Bzw1, Ints7, Nop2, Ttc1, Pikfyve, Dcph1, Zfp12, Mpp4, Tmem82, Pygo2, Ncbp2, Tmco6, Flad1, Nup62, Atf5,
Elob, Ahsa1, Nsun7, Zfp664, Trim2, Mbd6, Grtp1, Ibtk, Echdc2, Ppp4r3b, Thap2, Mrps31, Pi4k2b, Calr, Thpo, Prepl, Hnrnpm, Cct4, Morf4l1, D5Ertd579e, Cep43, Ggnbp2, Prelid3b, Nbn, Aftph,
Gjc3, Lig3, Elmod3, Brpf3, Borcs5, Cdk2ap2, Mtmr4, Golga1, Hgh1, Dcaf10, CYP21A2, Gja8, Prr3, Matr3, Ppp1r11, Slc30a5, Capn15, Lgi3, Smcr8, Polr1h, Pawr, Sec24d, Fam98a, Edem3, Ascc3,
Sec16b, Zdhhc18, Chp1, Dph3, Baat, Nvl, Pigc, Smg5, Ebp, Supt6, Crb3, Mical3, Jmjd1c, Thoc6, Lman2l, Or2h2, Snrpa, Yipf3, Ankrd46, Pip4p1, Pdia4, Aff4, Ube2b, Paip2b, Cenatac,
Khsrp, Hspb1, Rpf1, Prrc2a, Snrpg, Pnisr, Fubp1, Scara5, Ngdn, Galnt2, Creb1, Mfhas1, Mgme1, Fpgs, Raph1, Mterf4, Plod3, St3gal1, Eprs1, Mettl3, Mettl17, Pik3c2a, Usp48, Slc35a2, Hdlbp,
Cldn14, B4galt7, Id2, Cops3, Xpo1, Gripap1, Lbhd1, Tti2, Itga10, Zmynd19, Zbtb5, Arl8b, Kmt5c, Rad17, Gpatch2, Med28, Adcyap1, Hopx, Lrfn3, Cflar, Aggf1, Zfp318, Rars2, Tm9sf2, Rnmt,
Sbno1, Ap3m1, Ptar1, Elk4, Trim75, Timm9, Zfp592, Kmo, Srpk1, Nlrp12, Onecut2, Psmd4, Rangap1, P3h1, Vapa, Preb, Vmp1, Bet1l, Card6, Stx5a, Adat1, Cxxc1, R3hcc1l, Pdcd11, Derl1,
Sec61g, Zc2hc1c, Dvl1, Ero1b, Metap1, H1f0, Slc40a1, Alas2, Pitx3, Hint1, Supt5, Ythdf2, Scrn3, Tbk1, Eif4g2, Cfap77, Rtp3, Crk, Vcf1, Nova1, Irf6, Snu13, Rmi2, Ogfod1, Atg12,
Fastkd5, Ctdnep1, Kpna1, Prickle3, Prpf38b, ZNF180, Rab22a, Alg11, Zfp706, Taf13, Nr5a2, Wapl, Hif1an, Myd88, Ago3, Fbxo22, Akt2, Crem, Snd1, Irgq, Dcun1d5, Helb, Zc3h12a, Gucd1, Itpkc,
Cct2, Mterf3, Prr14, Eci2, Ccnf, Lin52, Atp13a1, Trim27, Zfp750, Tmem102, Tmem19, Glrx2, Srpra, Prr13, Clock, Psmd9, Txnrd1, Polrmt, Hsp90ab1, Sacs, Kcnc3, Mettl21a, Atp6v0a2, Maz, H2ac25,
Hspa4, Als2cl, Tmem167b, Susd6, Eif2b4, Slc45a3, Atp6v0c, Mrpl38, Dnajc22, Fignl2, Tmem33, Lsr, Alkbh5, Pfdn6, Ranbp6, Gtpbp6, Pxmp4, Lysmd3, Akap8l, Tm9sf3, Slc30a3, Hsp90aa1, Tnfaip8l1, Sec61b, Szt2,
Cmtm6, Ddi2, fh, Dapk3, Ptcd1, Rffl, Nlgn1, Rpp40, Rpusd2, Atp13a3, Hip1r, Bcl3, Set, Rfxank, Fam193b, Oxsr1, Supt7l, St3gal5, Cybc1, Ralgapb, Tpbgl, Hars2, Hspe1, Tirap, Rnf214,
Zbtb16, Hsph1, Tssc4, Zfp329, Extl3, Comt, Bloc1s4, Mavs, Oplah, Mrpl24, Bicd2, Camsap3, Ubfd1, Arpc5l, Chst13, Il1r1, Usp19, Snrpd2, Uhmk1, Epha2, Matcap2, Slc72a1, Slc37a3, Lime1, Akirin1,
Slc11a2, Ddx39a, Pigm, Kctd15, Taf12, Ubiad1, Mrpl21, Bend3, Ddx23, Elovl3, Phospho2, Luc7l, Trim39, Dtx3l, Atl2, Arhgef10l, Mbd1, Zfp428, Scaf1, Ldah, Gtf2ird2, Ptbp1, Celf1, Gcn1, Zfpm1,
Dis3, Utp25, Cebpg, Pim3, Hyal2, Ube2z, Nr2c2ap, Larp1, Slc49a4, Mgat2, Ccdc97, Cebpz, Rbm48, Gfod2, Vmo1, Sel1l, Mapk1ip1l, Sdhaf2, Asb8, Zfp260, Psme3, B4galt3, Eapp, C2cd2l, Zc3h15,
Fhip1b, Sfmbt1, Ints8, Bltp1, Adam9, Tmem263, Ptcd2, Nploc4, Dnaja3, Nt5m, Sys1, Marveld3, Pla2g12b, Krr1, Ndor1, Sirt5, Nbr1, Dhx15, Mydgf, Helz2, Psmc5, Pigw, Ppp1r16b, Ptges3, Ahcyl2,
Tada1, Lin37, Cstf1, Etnk1, Tfb2m, G3bp1, Impdh2, Hook1, Ss18l2, Dhx40, Pura, Pcdh1, Kti12, Entr1, Dhx38, Cacybp, Wdr46, Lurap1l, Mrps7, Triml1, Furin, P4ha2, Ubqln4, Cyb5d1, Rnf121,
Kif21a, Zfp445, Mrpl20, Tacc2, Dgkh, Mtus1, Eya3, Eif5a, Cep350, Spcs2, Garem1, Smg8, Ngrn, Usp40, Trp53inp2, Slc25a44, Dcaf13, Jagn1, Ripk1, Xpnpep3, Shld2, Lysmd1, Aak1, Trappc13, Fbf1,
Ocel1, Eif3b, Hspa13, Jmjd6, Vhl, Cactin, Tial1, Bag3, Pxk, ZNF236, Copz1, Yars2, Gfer, Them4, Wbp1l, Rbpms, Zc3h3, Asic2, Casz1, Rrm2, Mien1, Phkg2, Tmem167, Tnfrsf1a, Mcm3ap,
Zyg11a, Fxr2, Smg7, Cpsf7, Ipo13, Ints3, Sp8, Dst, Nrp1, Il17ra, Ccdc127, Stt3b, Alg10, Crkl, Ubn1, Ube2w, Erc1, Tesk2, Hsp90b1, Zbtb7b, St3gal4, Polr2h, Atxn7l3b, Lman2, Ndufb4,
Sphk2, Cct7, Ppa1, Slc10a2, Slc39a2, Nsd2, Rbm6, St7l, Nars1, Msl1, Tusc2, Nol9, Cbs, Atg2b, Gnaz, Zfc3h1, Znrf1, Polr3d, Rorb, Rad51c, Ttll8, Mlec, Sik3, Manf, Spryd4,
Nudt5, Ccp110, Ncoa5, Dnajc3, Abhd17c, Sdr9c7, Wrnip1, Cep170b, Klhl2, Rpl36al, Hnrnpc, Kmt2d, Mical2, Alg8, Nudt14, Ap1ar, Phf5a, Mon1a, Gpr108, Rpl15, Rexo1, Xbp1, Tada2b, Tmub1, Snx25,
Dusp11, Ncbp1, Tardbp, Eif3d, Ftsj1, Uhrf2, Trappc14, Snip1, Nudt3, Ovca2, Tsen15, Rint1, Lrpprc, Fam13b, Litaf, Hspb8, Srp19, Ttll4, Dnajb11, Mrps12, Poldip3, Rnf20, Dstyk, Ccdc186, Ncdn,
Dffa, Ulk1, Rnf19a, Gpr107, Zranb2, Ier3ip1, Ddx28, Jtb, Serp1, Wdr5, Cox7a2, Emsy, Etf1, Nags, Sec22b, Paxbp1, Wdr33, Unc13a, Rnf185, Nop10, Gigyf2, Hax1, Ccnt1, Ippk, Ticam1,
Lrrc14, Fbxo30, Guca1b, Yap1, ZNF707, Atxn2l, Nsd3, Hinfp, Mrpl36, Slc3a1, Rrs1, Slc25a45, Dpy19l1, Ganab, Creld1, C8g, Cend1, Rwdd4a, Atp11a, Rela, Rwdd1, Tmed3, Spryd3, Sos1, Nudt21,
St8sia3, Rpl7l1, Sugt1, Taf2, Bysl, Trip11, Lsg1, Mphosph9, C1galt1c1, Bace1, Rnf126, Cipc, Arf6, Gin1, Serpina10, Akap1, Cdk2ap1, H1f4, Zfp638, Ccdc134, Sf1, Ube2f, Wdr4, Wipi2, Gtf2h4,
Rfx1, Gtf3c1, Srrt, Elavl1, Lmtk2, Riok3, Ttf1, Ube2s, Tra2a, Srrm4, ZNF174, Ice2, Naa15, Ndst2, Map3k21, Pik3ap1, Ccdc154, Thg1l, Arhgap42, Prox1, Socs3, Ankrd52, Mrpl50, Cant1, Cul1,
Paip2, Polb, Hnf4a, Fgg, Dctn5, Zw10, Txnl4a, ZNF221, Llgl2, Cerkl, Xpnpep1, Slc35e1, Kctd21, Rbm28, Dalrd3, Gan, Sdf2l1, Uggt1, Arid4b, Slc22a5, Hikeshi, EIF2S3, Trim25, Lap3, Hacd3,
Ampd2, Dgcr8, Esrp2, Slc6a1, Pi4k2a, Ubxn2a, Scyl2, Saysd1, Wdr48, Sbno2, Hs3st6, Gltpd2, Pelo, Med1, Usp16, Rpp38, Sec16a, Slc30a10, Ap3d1, Pim1, Pfkfb1, Trir, Rcl1, Stam, Tchh,
Tmem41a, Necap1, Dnpep, Ablim3, Tprn, Snrpf, Mon1b, Rnf44, Sac3d1, Dhx8, Grb2, Tfe3, Mob3c, Elp5, Rnf227, Snrnp48, Hbp1, Eaf2, B3gat3, Ubtf, Mdn1, Col11a2, Maged1, Insc, Wdr55,
Pim2, Uba5, Dmac1, Eif4a1, Mtif2, Tbc1d8, Mlxipl, Ppib, Pde12, Tbl2, Slx9, Nfatc3, Cenpw, Sertad4, Ipo9, H3c13, Angptl4, Higd1a, Surf4, Susd4, Pdia6, Mroh6, Heatr3, Kdelr1, Slc25a34,
Ap4m1, Ublcp1, Gabpb2, Ddx3x, Msl3, Dhrs9, Gspt1, Stat6, Pdp2, Mlf2, Ddx19b, Ube2q2, Mon2, Papola, Rnf168, Tmem208, Shtn1, Ndufb11, Abcf2, Tars1, Naa80, Zmym6, Mrtfa, Bop1, Zzef1,
Sdc4, Drg2, Rraga, Pds5a, Psph, Rbm8a, Mogs, Pabpn1, Heatr1, Ercc2, Stip1, Eloa, Ankzf1, U2af1, Bud23, Zbed4, Kyat3, Col13a1, Raly, Bud31, Scarb2, Ccdc43, Cpn1, Aste1, Fam47e,
Stat3, Rxra, Gemin2, Atg16l2, Ammecr1l, Nf2, Otud3, Fbxo42, Utp4, B3galnt2, Nrbf2, Bbs10, Usp6nl, Mrpl34, Wdr81, Oser1, Irak2, Casd1, Ddx31, Dedd, Ebna1bp2, Atf6, Grpel2, Ttpal, Pycr3,
Uspl1, Cldnd1, Krit1, Kpna6, Zfp692, Men1, Atxn7l3, Eps8l2, Shb, Syt11, Nup50, Apba3, Asap2, Trappc11, S1pr5, Kdelr2, Hyal1, Slc25a15, Med29, Gfm2, Rpn1, Rabggtb, ZNF597, Luc7l3, Morf4l2,
Oga, Anks3, Nxf1, Polr2l, Taf10, Macroh2a1, Zmym1, Apoc3, Ddx39b, Ca12, Pofut2, Hnrnph1, Edem1, Mettl1, Strap, Gtf2h1, Lrtm3, Map2k4, Med21, Unc119b, Abhd13, Fkbp4, Nup42, Clk3, Hnrnph3,
Atad2b, Glyctk, Rabepk, Slc25a51, Fpgt, Nek7, 6430548M08Rik, Blcap, Pogk, Lmnb2, Cdc34, Dcun1d2, Srm, Ap5s1, Tubgcp6, Ptpn3, Ctns, Txlna, Mosmo, Ppid, Zfp341, Golga5, Hcfc2, Chfr, Ddhd1,
Tor1b, Cbx1, Wbp11, Zscan12, Ung, Eif3i, Ncoa4, Tmem186, Creld2, Tmem183a, Ears2, Creb3l3, Timeless, Gdap2, Rhou, Cic, Mapkapk2, Psmc2, Epb41, Gapdhs, G3bp2, Abt1, Slc16a1, Naa25, Srrm2,
Thtpa, Fam222b, Pdia3, Taf1a, Stard13, Crip2, Gon4l, Txlng, Golph3, B4galnt1, Rpl10, Xiap, Hspa5, Galr2, Eif2b1, Lrig1, Lcor, Klhdc7b, R3hdml, Rreb1, Atp2a2, Junb, Mllt1, Ptpn1, Cad,
Ap1g1, Tox4, Rsl24d1, Stat2, Tenm1, Atg14, Mtss1, Tspyl2, Fam222a, Map3k14, Pik3ca, Alkbh8, Kdm5c, Ttll3, Zfp672, Pdpk1, Ss18, Camsap1, Mtg2, Bsdc1, Tmem147, Srprb, Smg1, Sec61a1, Micall1,
Flcn, Paip1, Spns1, Slc25a38, Cadm4, Cdpf1, Cebpb, Chordc1, Tmem69, Zcchc17, Mrpl53, Ankra2, Cdc37l1, Map3k11, P2ry2, Pid1, Pcsk7, Aven, Tram2, Eif1b, Phactr4, Gnai3, Lrp6, Atp2b1, Senp3,
Tmem248, Rprd1a, Dda1, Mapk14, Rbm4, Hnf1a, Nanp, Nfil3, Dot1l, Cnot1, Nif3l1, Syvn1, Ndufb2, Mrpl39, Tepsin, Rbm14, Atg4b, Rpl27, Txndc5, Ddx20, Gorasp1, Tbc1d14, Adh7, Tedc2, Gjb2,
Fam114a2, Polr1e, Nktr, Tmem101, Ncan, Prkar2a, Uqcrh, Map7d1, Mga, Rag2, Als2, Whr1, Cct6a, Sra1, Mrps27, Ndufc1, Btaf1, Med27, Klhl25, Prr14l, Alkbh2, Slx4ip, Slc5a3, Cdk16, Kdm4a,
Ube2a, Faf1, Nedd4l, Hao1, Gon7, Fbrs, Armc6, Ttyh1, Ccar1, Zbtb40, Rab11fip4, Taok2, Itpr1, Bcl7a, Capn8, C2cd3, Crybg3, Samd4b, Fam220a, Chtop, Gtf2h3, Shox2, Ccdc51, Tbccd1, Agap2,
ZNF25, Tnpo3, Rab18, Ppp2cb, Hsf1, Ift20, Galntl6, Selenok, Ubqln1, Adnp2, Mrpl4, Prpf4b, Osbp, Hapln4, Nsd1, Slc25a19, Pop5, Ppip5k2, Cdk20, Rbm42, Canx, Imp4, Aspdh, Timm10b, Plekhj1,
Pole4, Ube4a, Zc3h10, Faim2, Ccnd3, Cpne8, E2f6, Parg, Wdr77, Zfp598, Tifa, Mphosph8, Herc2, Farsa, Josd2, Kat8, Nus1, Nsun2, Peg10, Sec24c, Fam184a, Gapvd1, Rrp9, Myo1b, Slc41a2,
Mtrr, Clpx, Srms, Cstf2t, Lysmd4, Birc6, Zbtb33, Gmeb2, Zfhx2, Ribc1, Ndufab1, Tubgcp4, Tyw2, Ndufa13, Fam234b, Slc25a29, Golga4, Hypk, Ipo7, Sfpq, Mau2, Cep97, Dvl3, Zfp691, Dpp9,
Steap4, Lrrc41, Zpr1, Zfp473, Nfkbib, Cul2, Dna2, Mark3, Actr1a, Camsap2, Slc39a14, Cib1, Setd1a, Tram1, Banf1, Trim8, Slc33a1, Nudt7, Zc3h11a, R3hdm1, Copb1, Hnrnpul2, Tcp1, Pbx3, Ints13,
Fgb, Rdh13, Paqr3, Smpd1, Med8, Arhgef18, Hsd17b7, Ralgapa2, Arih1, Mrpl19, Slc25a22, Prpf3, Ptpn11, Dexi, Dnaja1, Amfr, Ube2g2, Chrd, Gpr180, Yars1, Cntf, Tm7sf2, Ap4b1, Pfkfb2, Slc35e3,
Supt4a, Cct3, Baz1b, Cand1, Fndc4, Apex2, Ctcfl, Ormdl2, Hnrnpll, Plec, Hyou1, Avpr1a, Spata13, Wdr54, Fga, Ctif, Adck2, Znhit1, Rbbp5, Gbf1, Slc25a30, Plin5, Coq3, Tnk2, Mief1,
Sntb1, Camk2n1, Wdr12, Ppm1g, Map3k5, Sec11a, Wdcp, Snrpb, Zkscan5, Chd3, Abcb11, Mypop, Pknox1, Snx10, Pnpla6, Xpo7, Polr1c, Cdip1, Atp6v0a4, Hectd1, Arap1, Timm29, Cnot11, Hnrnph2, Trabd,
Ddx17, Trmt1l, Tmem115, Mlh3, Rin3, Opn3, Emg1, Khdc4, Fam53a, Dnaja4, Ost4, Otulin, Rps27a, Polr1b, Urb2, Wdr59, Wars1, POM121C, Cltb, Slc35b1, Nob1, Ints5, Aars1, Prmt5, Dolpp1,
Magt1, Stxbp5, Etv6, Mnt, Ppia, Tmem125, Septin11, Fam187b, Pprc1, Faf2, Top1, Usp29, Usp47, Rab3gap1, Nop16, Nnmt, Mtf1, Brd8, Cln8, Dnajc11, Iba57, Hspa4l, Nek9, Gsk3a, Wdr82,
Snx3, Senp1, Ftsj3, Polr3b, Dtwd1, Dnajb2, Chmp7, Il15ra, Dxo, Gart, Etv3, Harbi1, Twnk, Zfr, Fgd6, Emc6, Prss53, Tmem258, Lyrm4, Nipa2, Psmd6, Adtrp, Usp38, Ep400, Hexim1,
Ik, Pnn, Dnajc18, Wdr74, Tmem243, Med12l, Rprd1b, Iars1, Rpl23a, Rnf31, Itpa, Elavl3, Txndc15, Rnpc3, Hspd1, Sar1a, Plrg1, Sidt2, Ppme1, Helq, Srsf10, Caprin1, Etfbkmt, Golga3, Nopchap1,
Slc41a1, E4f1, Otud5, Trim65, Kpna2, Tmem214, Gtf3c4, Taf4b, Fsaf1, Rbm10, Abraxas2, Parp9, Gga1, Bmp1, Gtf2e1, Pcgf6, Wdr97, Ing4, Pnp, Mif4gd, Mto1, Stk40, Casc3, Ccdc25, Tsr1,
Scrib, Mycl, Slc39a6, Cct8, Cct5

Study: GSE199899
